Identification Mir181Ab1 Targets Kras GSE128478 1
Mus musculus, Enrichr library RNAseq Automatic GEO Signatures Mouse

Study: GSE128478
Set type: genes differentially expressed between conditions of a GEO RNA-seq study

Up-regulated or higher (250):
Igdcc4, Pik3ap1, Fgb, Zfp467, Sema4g, Aldoa, Dok4, Frs3, Gal3st1, Eif3f, Bnip3l, Smarca2, Kdm7a, Vdr, Klf4, Slc16a3, Oaf, Arhgap9, Atp2a3, Ripor2, Pdzk1ip1, Tns2, Hnf1a, Tshz2, Plac9,
Pfkl, Ablim2, Prr36, Cys1, Amhr2, Adgrf5, Sprr1a, Cldn3, Grik5, Jund, B4galnt4, Smo, Gm5619, Zfp36, Slc25a34, Dusp1, Slc17a2, Tbc1d10c, Cavin3, Cacna1h, Abcb4, Tmem252, Cxxc5, Heg1, Vangl2,
Ndrg2, Plppr2, Sting1, Hgfac, Tmc8, Dock6, Gstm7, Nsmf, Hagh, B330016D10Rik, Ahr, Mark4, Vamp5, Tmem9, Ankrd37, Vldlr, Ache, Tmem37, Pdk1, Fcgrt, Cacna1b, Nfkbiz, Cfhr4, Aqp1, Kif7,
Apoc2, P3h4, Scamp5, Fmnl1, Crb3, Htra3, Snta1, Cfhr2, Tff3, Susd3, Pla2g1b, Ugt2b35, Abi3, Oxr1, Cdc42ep2, Rps18-ps6, Kif21b, Slc2a1, Pzp2, Nckap5l, Dapk2, Loxl2, Cpn1, Bnip3, Nyap1,
Gpi1, Hspa12b, Clic3, Dhx34, Psca, Nr1i2, Fam162a, Sp110-ps2, Trip10, Trpt1, Zfp185, Sparc, Clic5, Zswim4, Prr13, Nlrp10, Gm17084, Tcf7l1, S100a16, Calcoco1, Tbkbp1, Cdkn1c, Habp2, Nlgn2, Atp11a,
Use1, 2200002D01Rik, Tmem132b, Fos, Pyroxd2, Cpm, Bicc1, Ccdc136, Zscan4f, Fndc10, Mib2, Plekhg6, Fam3d, Frat1, Selenbp1, Mgarp, Jun, Id2, Pdxk, Rnf186, Rasa4, Plac8, Aldoc, Ripk3, Khnyn,
Krt15, H2ac6, 1600014C23Rik, Trib1, Fgfr4, Pafah1b3, Lrfn3, Smad6, Camsap3, Evi5l, Abca8b, Asb1, Ckb, Pde4c, Egln3, Tff1, Mboat2, Chmp2a, Gm15427, AI606181, Tgfa, Casp4, Fjx1, Rab11fip4, Gck,
Tob1, Fhad1, Cxcl5, P4ha2, Atp9a, Pgm2, Cybrd1, Smtnl2, Emp2, Cbr1, Slc17a1, Gstm1, Tff2, Prickle3, Hcfc1r1, Cidec, Krt5, Pfkp, Gabrp, Rab6b, Tmem45b, Twist2, Ocstamp, Eml2, Arhgef10l,
S100a4, Sh3bp1, Pou6f1, Dipk1b, Hpse, Scn8a, Acvr1b, Smim24, C1qtnf6, Ugt2b34, Prex1, Ttll10, Mras, Haghl, Igfbp6, Grb14, Sema3f, Egr3, Ypel3, Irx3, Irf2bp2, Mapk8ip1, Nes, Adm, Nqo1,
B4galnt1, Hspb1, Ndufv3, Frat2, Plod2, Unc13a, Gabarapl1, Sncg, Gm10382, Loxl4, Tnfsf12, Hif3a, Lipe, Slc17a9, Gngt2, Thra, Gm7251, Ppdpf, RP23-389K5.5, Rcor2, Mif, Zc3h6, Rgs10, Ceacam1, Sdr39u1

Down-regulated or lower (250):
Dck Zdhhc15 Rcc1 Dnajc9 Prps1l3 Zfp961 Arl4a Ccar1 Prrg4 Man2a1 Scg2 Sfmbt1 Grk2 Pmm2 Ccnd2 Ccng1 Rrp12 Hmgb2 Fam222a Gde1 Ccdc88a Prune1 Ftsj3 Tle4 Agtpbp1
Scin Mettl16 Togaram1 Gm13378 Nptx1 Mid2 Pola1 Zfp976 Ascc3 Coa7 Ssx2ip Eya3 Il33 Cmah Wdhd1 Vcan Prune2 Pbx3 Gm2223 Eed Tnip3 Plekhj1 Msh6 Degs1 Upk1b
Xpnpep3 Padi2 GM10478 Aven Rrn3 Gbp2 Mcur1 Isoc1 Slc16a1 Inka2 Tmem69 C77370 Rap2a Wnt9a Dhx29 Map2 Xntrpc Met Fbxo33 Dcbld2 Prr32 Gm21378 Serpinb8 Tbc1d4 Ly75
Sprr2k Ppp1r9a Serpina9 Arhgap10 Fabp5 Med8 Apobec1 Ndor1 Mfsd6 Mcm5 Dek Pdcd11 Rragd Slc5a8 Pip4k2a Gbp9 Hmgb3 Plpbp Uggt1 Gm28036 Gm10705 Trim37 Lig1 Specc1l Gm15429
Ibtk Hells Slfn3 Plagl1 Pde5a Scoc Slc4a11 Polh Rrm1 Mybl1 Dynll2 Larp7 Chml B4galt4 Entpd6 Haus4 Gart Cpne2 Tigar Otud6b Nras Faf1 Arhgap5 Atp11c Fastkd2
Cep76 Zfp951 Ncbp1 Dis3 Dtx4 Tex15 Syngr2 Phf20l1 Mbnl1 Zfp97 GM20425 Armc1 Haus8 Gm10330 Pals1 Dram1 Fen1 Tada2b Siah1a Med14 Kpna1 Lims1 Mob1b Rps6ka3 Topbp1
2210418O10Rik Cisd2 Plaat3 Ttc7 Atl3 Mars2 Ret Gli3 Tmed5 Ap1s2 Ell2 St7 Gm10053 Chchd10 Pop1 Htr1b Zfp874a Nanos1 Donson Trpm7 Rfwd3 Hmgn2 Zfp930 Usp1 Ppp1ccb
Pon2 Gm7332 Gm20784 Umps Slc2a5 Slc25a32 Usp15 Pdrg1 Nectin3 Pkia Pgm2l1 Agps Ptpn4 Slc25a22 Mpp7 Riox2 Atg5 Cald1 Rab27b Luzp1 Ccnyl1 Fam171b Rbl1 Tnfaip1 Hipk3
Nup93 Msl3 GM20671 Chek1 Ppm1n Atp1a2 Ptpru AI607873 Macc1 Cftr Rpa1 Rbm4 Jpt2 Zfp566 Itsn2 Orc1 Ror1 Zfp941 Gja1 Ubtf Ezh2 Pitrm1 Ccnf E2f6 Dhrs1
Rbbp7 Larp4 Erap1 Atp6v1a Ass1 Ubp1 Mcm2 Vps50 Flvcr1 Gdf9 Usp49 Ahcy B3galnt2 Gm7278 Cluh Drc8 St3gal2 Zfp125 Vat1 Cdk18 Umad1 Tmem168 Mbnl3 Prkar2a Nt5c2
